Gene set: CPC006 HCC515 6H-bml-259-80.0
Species: Homo sapiens
Database: Enrichr library LINCS L1000 Chem Pert
Set type: genes differentially expressed after treatment with a drug or compound
Resource: https://clue.io/

Up-regulated or higher (36):
AAK1, ZNF84, ANO10, WASHC3, CAPG, IGKC, PGGT1B, FBLN5, CTAGE11P, ITGA8, DNAH17, ITCH, DHTKD1, ABCA5, ALMS1, C6orf62, DOCK6, OGT, POLR1HASP, ZP2, ICOS, ZNRF4, AP1S1, ITGA7, SNHG32,
TCF7, ZPBP, MIR9-1HG, IFT122, DPF2, DNTTIP2, KCND3, ABCA6, ZNF839, EIF4B, ARHGAP26

Down-regulated or lower (43):
ABR COL4A6 ATP8B2 APAF1 TFDP1 RPN1 ARHGEF40 GSTA1 COL5A1 BACH1 ERBB3 LSR BABAM2 DAXX PSME2 GPD2 GPATCH3 MYO10 AP3D1 CIC GTPBP4 ATP5MJ DHX38 ARHGEF6 HROB
GPR25 H2AZ2 CLN5 ACOT13 GAP43 GMIP ARHGDIB DEFB1 EIF4ENIF1 CDH18 STAT5B GTF2A1 ADA FUBP1 CD84 ASB1 FBRS OXCT1
